Organism: Rattus norvegicus
Source: Enrichr library DrugMatrix
Set type: genes differentially expressed in rat or human cells and tissues after a compound
Resource: https://ntp.niehs.nih.gov/drugmatrix/

Up-regulated or higher (273):
Abcf2 Adnp Adora3 Agpat4 Agt Aifm3 Aldoc Ankrd13c Ankrd46 Apod Apoe Aqp4 Arf4 Arf5 Arxes1 Asic3 Atp1a3 Atp1b1 Atp5f1a Atp5mc3 Atp5pb Atp5po Atp6v1f Baat Banf1
Bcas1 Bckdhb Bex3 Bhlhe41 Brox Btbd3 Btf3 C19h1orf198 C1qbp Ca2 Calb1 Calm2 Camk2b Camta2 Cbln1 Ccdc136 Ccnt2 Cd2bp2 Cd63 Cdipt Cisd1 Ckap5 Cldn11 Clns1a Clp1
Cnksr2 Cnot10 Col9a2 Cox5a Cpne9 Csrp1 Ctdsp1 Ctnnal1 Cul3 Cxxc5 Dab2ip Dapk1 Dbndd2 Ddx1 Dennd5a Dgkg Dlc1 Dnpep Dot1l Dstn Dusp7 Dyrk2 Eef1b2 Efr3a Eif2s2
Elavl3 Exosc4 Faap24 Fbxw11 Fez1 Fn3k Fundc1 Gabbr1 Galnt16 Gamt Gdi2 Glmp Glod5 Glul Gng3 Golga4 Grin2c Gstp1 Hand1 Hcfc1r1 Hectd1 Herc3 Hipk1 Hmga2 Hnrnpk
Hnrnpm Hpcal1 Hrg Hspe1 Igfbp2 Igfbp5 Il16 Inhbe Inpp5a Ints13 Ipo4 Ipo7 Itga7 Itih3 Itm2c Kifap3 Kmt2b Kmt2c Laptm4b Ldhb Lgi3 LOC100125365 LOC494529 LOC685548 Lsm14a
Ltap1 Lzts2 Mag Map1a Map2k1 Map3k12 Marchf6 Mbp Micos10 Miga2 Mmp2 Mobp Mpnd Mrfap1 Mrps5 Msl2 Mtus1 Mxd4 Myh9 Napa Ncoa1 Ndufa5 Ndufb11 Ndufb8 Nedd4
Nefm Nifk Nisch Nlgn2 Nme2 Nnat Nomo1 Notch2 Npm1 Nrbp2 Nrep Ntmt1 Osgep Pabir1 Pacc1 Pan3 Paqr6 Pcbp4 Pcsk1n Pecr Perp Pfdn1 Pfdn5 Pgam1 Phb2
Phpt1 Phyhip Pip4k2a Pip5k1c Pitpnm1 Pklr Pkp4 Plbd2 Polr2g Popdc2 Ppp2r1b Prdx2 Prph2 Psma6 Ptcd3 Ptgds Ptpn11 Purg Rab6a Rai14 Rap1gap Rbp1 Reln Rere RGD1561181
RGD1563521 Rhot1 Rims1 Rmnd5a Rnasek Rnf112 Rpl23 Rps17 Rps3a Rpsa S100a16 Scd2 Scn1b Sdhd Sec11c Sec22b Selenom Septin4 Serpini1 Sesn1 Sf3b2 Sf3b3 Shfl Slc12a2 Slc12a5
Slc25a33 Slc48a1 Slc6a1 Smim14 Sncg Snrpel1 Snx5 Son Sostdc1 Sparc Srsf11 Synj1 Syt4 Tacr1 Tagln Tfg Timcc Timp4 Tmem50b Tmem59l Tpd52l1 Tppp3 Tprg1l Tpt1 Trappc1
Trappc13 Trappc2l Tsen34 Tuba1b Txn1 Txnip Uba2 Ube2b Uhrf2 Uqcrh Use1 Usp33 Vim Vmp1 Vps51 Vsnl1 Wbp2 Wscd1 Zfand6 Zfp180 Zfp330 Zfp598 Zup1

Down-regulated or lower (327):
Acly, Acta2, Adam15, Adcy3, Adora2a, Agrn, Ahdc1, Akap11, Akr1a1, Alas1, Alcam, Amfr, Anapc11, Ankrd10, Anxa5, Ap2m1, Arf3, Arhgap11a, Arhgef3, Arl2bp, Armcx3, Arpc1a, Astn1, Atp13a2, Atp2b1,
Atp5mc1, Atp6ap2, Atp6v1c1, Atrnl1, Babam2, Baiap2, Bap1, Bcr, Bpnt1, Btbd10, C18h18orf32, C1qtnf4, Cabp1, Cacna2d1, Cacna2d3, Cacnb3, Calm3, Camk2a, Camk2n1, Cavin3, Cbln2, Ccn3, Ccng1, Cd99l2, Cdh13,
Cfap36, Chd3, Chmp5, Chst2, Clu, Cnp, Cnrip1, Coa5, Coprs, Copz1, Cort, Cox17, Cox7b, Cplx2, Crym, Csde1, Cspg5, Ctbp1, Ctss, Ctxn1, Cx3cl1, Cxcl12, Cyb561, Dctn5, Ddn,
Dkk3, Dlgap4, Dpy19l1, Dus1l, Dync1li2, Egr4, Eif5, Elfn2, Elmod1, Emc10, Enc1, Epha4, Epha5, Fads1, Fahd2a, Fam107a, Fam76a, Fbxo11, Fdx2, Ar, Fgfr2, Fhl2, Fkbp1a, Fmnl1, Fyttd1,
G3bp2, Gap43, Gda, Gdf1, Gja1, Gnao1, Gnb1, Gpm6a, Gpm6b, Gpr88, Gria2, Grik5, Grin1, Grm3, Gucy1a1, Hdac11, Hmgb1, Hpca, Hrh3, Hrk, Hspa8, Htra1, Ibsp, Id2, Ip6k1,
Isyna1, Kcnb1, Kcnk2, Kcnq3, Kctd1, Kdm5b, Klc1, Klc2, Klf9, Pnp, L1cam, Lamp1, Large1, Ldha, Ldhal1, Lin7b, Lmbrd1, Lmo4, LOC689601, Lrrc7, Ly6h, Lzts1, Macir, Mal2, Manbal,
Map1b, Map2k5, Mapk10, Mapk1, Mapk8ip1, Mapt, Marf1, Meg3, Mfge8, Mgat4b, Mgll, Mlip, Mpp1, Mt3, Mtcl1, Mtpn, Myo5b, Myo9b, Ncald, Ncdn, Ndrg4, Ndufa10l1, Ndufb10, Necap1, Negr1,
Nell2, Nit1, Notch1, Nptn, Npy, Nrsn1, Nsf, Nsmf, Nudt16, Nudt16l1, Nudt3, Nudt4, Ola1, Olig1, Pcbp1, Pde10a, Pdp1, Pdzd11, Penk, Pex2, Pgrmc1, Pi4ka, Pip4k2c, Pkig, Plcg1,
Pld2, Plekhg5, Plk2, Plpp3, PMF31, Pmvk, Pnck, Ppm1b, Ppp1ca, Ppp1cb, Ppp1r1b, Ppp1r9b, Ppp2cb, Ppp3ca, Ppp3r1, Prelid1, Prepl, Prkcz, Prph, Psmb3, Psmd2, Psmd6, Ptgfrn, Ptgr2, Plp1,
Ptprn2, Pts, Puf60, Qki, R3hdm1, Rab26, Rab3a, Ramp1, Ran, Rasl10a, Rasl10b, Rassf5, Rbbp7, Rexo2, Rgs2, Rgs4, Rpl12, Rpl6, Rps15, Rps6, Rraga, Rtn1, S100b, Sae1, Samd9,
Samm50, Scn3b, Scoc, Sdcbp, Sec61a2, Selenof, Selenop, Selenow, Septin9, Serp1, Sh3bgrl3, Slc17a7, Slc25a4, Smad5, Smap2, Smim48, Smpd3, Snap91, Snapin, Snn, Snw1, Sorbs2, Spag9, Sparcl1, Spcs3,
Spetex2gl1, Sptbn2, Src, Srsf5, Sst, St3gal5, Stau1, Stau2, Strn4, Stx1b, Sub1, Sulf2, Sumo3, Svop, Swi5, Syncrip, Syt17, Syt5, Tac1, Tbce, Tcp1, Tle5, Tmem14c, Tnks2, Tollip,
Tomm22, Tomm34, Tpsb2, Trappc2, Tsc2, Tsc22d1, Tspan3, Tspyl4, Tst, Ttyh1, Tubb4b, Tyro3, Ubl3, Ubqln1, Uchl1, Uqcc2, Uqcrc2, Uso1, Vdac2, Vps4a, Wdr83os, Wipf3, Wsb2, Ywhag, Ywhah,
Zbtb7a, Zeb1

Set: Tramadol-114 mg/kg in Water-Rat-Brain-3d
